BRD-K94993773
Homo sapiens, Harmonizome dataset LINCS L1000 CMAP Chemical Perturbation Consensus Signatures

Set type: small molecule perturbation
Association: gene-small molecule associations by differential expression of gene following small molecule perturbation
Measurement: gene expression by L1000 assay

Increased expression (259):
PEPD, ZXDC, KIFBP, INPP5B, KMT2B, CLASRP, KIFC1, GCKR, RAF1, ELF1, C6orf62, ROCK1, LRP12, RBM5, TDO2, YTHDF2, KDM4A, ATP1A1, RAD54L2, PTK2B, GLS2, SLC22A1, NR4A2, RANBP9, PRCC,
SUPT5H, TRIM26, VPS39, CPSF6, ANKRD12, DYRK1A, GLDC, SUSD6, PRDM10, CLK2, SEC24D, KLHL11, PEX2, MARK3, HAO1, MAPK8, RBBP6, MRTFA, RBM25, GCC1, F5, GPR107, C6, ZNF701, ILKAP,
FIP1L1, HCFC1, CALB1, SERINC1, SCUBE3, TCP11, NCOA3, MKI67, CHST4, COL11A2, C8B, CYTH2, HDAC1, LANCL2, KDM7A, ZNF281, DHX9, CDK12, CYP1A2, CLEC1B, PON1, NASP, ZBTB14, KDM2A, SLC25A28,
WDR26, APOH, ZC3H13, INTS15, PNN, SLC38A2, FBXW7, SUMO1, SPP2, CDV3, PRRC1, PROSER1, TCP1, CDC5L, DERL1, PPP1R10, POU2F1, UBQLN4, GABPB1, KNG1, VSNL1, GPRIN2, ASS1, CTR9, SLC6A2,
CLDN14, BRD2, PRPF3, RDH16, CHAT, AFM, CRYGB, CA2, LGI2, BRD4, CEP76, MAU2, SEC62, BSDC1, ITIH4, WIPF2, UVRAG, CLEC4M, SF3A1, GSTZ1, CPB2, SNRNP70, CCT8, UGT2B15, LPAR2,
SEMA4A, CHD8, SLC6A16, GARS1, TM4SF4, LRRC8B, ULK1, CXXC1, DIO1, PCDH9, POLDIP3, SETX, TOX4, CDKN1A, MAML1, CCDC177, SERPINB10, PPP6R1, USP16, ORM1, MORC3, SMARCD2, NRXN3, EPHB4, CHD4,
SETD1B, NIPBL, N4BP2L2, ASCL3, SEC16A, PCGF3, PKD1, KAT6A, CSNK1A1, ZNF24, DHX38, MAT1A, HIPK1, STXBP5L, ZNF654, SON, KIDINS220, SEC63, DMTF1, SUPT6H, FUBP1, PPIG, CEBPA, DEPDC5, TMPO,
CYP4F2, TCAF1, NCAPD2, DHFR, TNK2, HSPA9, WASF2, PRR11, SFPQ, MATR3, IL23A, ZBTB5, DHX16, GOLGA5, REST, TMEM39A, SPAG5, PRRC2A, CSHL1, CDON, APMAP, KATNIP, BTF3P11, GTSE1, CCNL2,
ADAR, HGD, FLRT1, UBE2Q1, ARID3B, DCAF15, ADRA1D, RGS17, CYP4F3, GUSB, NTNG1, TRIM27, MCM3AP, EPHB6, SLCO1B3, FAM153A, EIF6, EIF4H, MICAL3, ZNF146, SMARCA5, HOXC11, BICRA, APOF, SYPL1,
TMEM39B, MYO5A, TROAP, IFNA21, CCT3, SRSF11, MASP2, MMP19, PODNL1, PYGB, ZNF44, CABIN1, SND1, PROZ, CNR1, PELI1, GGNBP2, LIG1, UGT2B4, VCP, FGB, TMEM87A, SEMA6D, YTHDC1, AKAP9,
PRRC2B, FUS, HNRNPM, EIF1B, CLPTM1, GH2, BMP7, APCS, RNF6

Decreased expression (247):
ACOX3, TMLHE, COX11, PAAF1, COA3, MYL5, TNFSF12, NXN, SMUG1, MYL9, ICAM2, RRAS, PDX1, PRDX2, MPV17, KRT4, NOC3L, H2AJ, C3orf18, PDLIM1, GRSF1, CD160, PSMB9, VIM, PGGHG,
ZNF639, FSTL1, ALPK3, BIN1, AXL, DERA, CSTPP1, CPLX2, KLHL23, SLCO2A1, RAB29, TSEN2, SYDE1, BMPR1A, FOXF1, LETM1, NFE2L2, RPL23AP7, MSRB2, MYF6, STK32B, PNLIPRP2, RAB40AL, CUEDC2, TRIOBP,
B3GALNT1, ROBO3, FBXO40, ANO10, CD247, GPR32, TMPRSS15, SEC61A2, CPLANE1, RABEPK, ASB13, SLC2A6, PEX10, KRT37, TAPBPL, SMAD3, CRNN, FABP3, SLC28A1, CD96, AKR1B1, SRR, SMARCAL1, SRBD1, ARHGAP15,
SULT2B1, PDZK1IP1, DIMT1, CRACDL, OGFRL1, TTC27, PLSCR3, LGALS1, P2RX4, B9D1, PFN1, QTGAL, SLC22A4, TBCE, SLC25A12, ALDH1A3, ITGB1, BABAM2, EEF2KMT, MPI, GNAT1, LRRC17, SERPINB1, PITX2, TRDMT1,
CTBP1, EMP3, ETV3, WWOX, SGCA, TAX1BP3, COX15, GUF1, MANSC1, TRIO, CAVIN3, TNFAIP2, DHRS12, CACNA1S, UBL4A, SORD, SLC25A11, MLH3, MRPL40, GZMA, NEU2, SLC13A2, FABP5, DRC8, POP5,
THNSL1, OXLD1, NR2F6, SCRN3, PACSIN3, PRMT3, GPD1L, PNPLA4, TASP1, NAA80, KLRB1, ATRAID, PDLIM4, LITAF, PPP3CC, ADAMTSL2, PDE3A, LHX5, MRPL24, WFS1, STON1, ARMCX4, IL1B, NMT2, CAPN2,
NXPE3, EFEMP2, GRM8, MYF5, PLEKHF1, SLC5A1, NAA40, PIGQ, STAC, KCNJ12, DPH2, NACA2, SERPINB6, PMS1, VEGFB, WIPF1, PLBD1, CHCHD3, PTER, RTL8C, PNPO, NME4, DET1, TBC1D19, PLN,
HLA-DRA, PRDM16, GEMIN6, LMAN1L, FLNC, UBE2L6, C12orf43, SLC35F2, TLCD3A, GPR20, WNT8B, KNOP1, TGFB1I1, ATP1B4, METTL2B, KRT3, ARL2, NPY, NAALADL1, RIN1, DCAF17, AMDHD2, INPP4B, DZIP3, STXBP2,
RITA1, CYB5A, DYNC2LI1, PSMC3IP, MYBPC2, DGUOK, ERAP1, SLCO1C1, BRIX1, PUDP, GPN1, SPATA7, SORBS3, PSMB10, ZNF91, LBR, EIPR1, COCH, CDX2, NIBAN1, EMC6, SOX15, HCFC1R1, CDKN2B, CPB1,
CISH, SNHG20, RNF170, SLC49A3, LGI1, PDE4A, TRMT61B, SMS, IL5, CHRNB1, COPZ1, CAMKMT, TNFRSF14, CD244, CDKN2AIP, GALE, SNAPC5, BCS1L, NHP2, TRIP10, COQ7, IFT46
